Organism: Rattus norvegicus
Source: Enrichr library TG GATES 2020
Set type: genes differentially expressed in rat or human cells and tissues after a compound
Resource: https://toxico.nibiohn.go.jp/english/

Genes (427):
C1h11orf24, Slc6a9, Fstl1, Jag1, Camk2d, Pak3, Il7r, Ly86, RT1-Da, Ugt2b34l1, Casp1, Sgf29, Sult2a6, Fcgr3a, Cxcl13, Agpat3, Gimap4, Mat2a, Mlec, Arpp19, Apbb1ip, Ptprm, Oas1a, Npas2, Col12a1,
App, Ptpn3, Phlda3, Slc34a2, Zwint, Ms4a6a, Cfd, Glipr1, R3hdm2, Rcan2, Col14a1, 2610008E11Rikl, Abcc8, Snx10, Glyatl2, Fmo5, Dap, Serpinb6b, Gls, Bche, Rbp1, Adgre1, Mcm10, Slc25a24, Cd99,
Clec4a2, Papss2, Cidea, Ggta1, Hsd3b7, Setd5, Creg1, BCL2A1A, Onecut2, Slc13a4, Igll2, Mknk2, Arsb, Igfbp3, GM14744, Cxadr, Cd5l, Lrrc51, LOC134484068, Tpd52, AKR7A5, Fdft1, C1qa, Rad51b, Agxt,
Fam13b, Cd74, Ano7, Rtn4rl1, Meox2, Hook3, Marcks, Ildr2, Nrep, Slc43a1, Irf7, Gsr, RT1-Ba, Ripply1, Slfn2, Birc2, Lcp1, Scd, Ccdc117, Usp18, Ypel3, Mal2, Sltm, Mx1, Kitlg,
Tsc22d1, IFI211, Grin2c, Gclm, Tspan13, Mcrip2, Dcp2, Grtp1, Hsdl2, Tom1l2, Ccna2, Slc29a1, Crip1, Laptm5, Ube2c, Ly6e, Pla2g12a, Col1a2, Ptgs1, Ocln, Tusc3, Gstt3, Manba, Akr1b15, Fgfr4,
Krt87, Neu2, LOC100366216, Akr7a3, Pklr, Mgst2, Aldh1a7, Akr1d1, Pxdn, Reep6, Coxfa4l3, Olr59, Igf2bp3, Myo1b, Cdkn3, Pter, Dram1, Plin2, Armc9, Cryl1, Faap20, Pcp4, Mrps33, Prodh1, Ugt2b1,
Tm7sf2, Itpr1, Ier5, Pla2g4a, Atrn, Anxa3, Mx2, Ugt2b34, RT1-S3, Cotl1, Cystm1, Lmcd1, Fbxo46, Crym, Cyp4a8, Xbp1, Ptafr, Hibch, Ptprf, Zdhhc23, Epcam, Xcl1, Ccdc120, Acsm3, Syncrip,
Cdk1, Hopx, Ca2, Cav2, Dcakd, Bcl2l11, Dab1, Itgav, Aif1, Hpgds, Ccnb1, Wipf1, Tmem184c, Sqle, Rock2, Ca5a, Tpr, Siglecf, Cib2, Knstrn, Synj2, Eeig1, Coro1a, Kif20a, Clec9a,
Msi2, Ptpdc1, Cdc20, Fyb1, Cyp3a9, Tbc1d23, Eri2, Acyp2, Aldh1a1, Csf1r, Ugt2a1, Ptprc, Evi2b, Acat2, Id4, Klf2, Nlk, Prune2, Crem, Ptprs, C1qc, Itgal, Tfec, Gramd2b, Arhgef28,
Hebp2, Sez6, Polr3g, Nqo1, Slc1a4, Anxa1, Adipor2, Wsb1, Sema6d, Timp3, Hmgn3, Nipal2, Cdk14, Racgap1, Cyp51, Ect2, Cybb, Prkcb, Ncoa7, Nox4, Plscr1, Gstm4, Apoc4, Vnn1, Hdhd2,
LOC100912602, Adora2b, Abcc4, Gsta3, Fgl2, Hck, Fcna, Pfkp, Gbp2, Apbb3, Igsf10, Ptpn18, S1pr1, C11h21orf91, Lin7a, Phgdh, Ehbp1, Rsad2, Rexo2, Cyp2j4, Rprm, Lst1, Isg20, Arhgap9, Por,
Gnmt, Col5a2, Ccnb2, Ccl5, Cd68, Il33, Ca3, Apoa4, Cyp26a1, Gfra1, LOC501038, Atp6v1c2, Ca1, Abcc3, Plvap, Col13a1, RT1-Db1, Calr3, Psat1, Fcer1g, Lox, Inhba, Ddit3, Mipep, Lrtm2,
Slc6a6, Anxa7, Tifab, Cyp1a1, Oaf, Slc1a2, Gbgt1, Xiap, Me1, Asb5, Slc16a10, Trhde, Itgb2, Lrrc8c, Pla2g6, Zfp451, Cabcoco1, Ggt1, Hyal3, Ccl6, Dock10, Eml4, Nutf2, Ednrb, Rgs2,
Comtd1, Gzma, Syne2, Asns, Loxl2, Slc8a1, Tacc3, Slc17a3, Fam117b, Slfn3, Cyp3a23-3a1, Gask1b, Csgalnact1, Abcc9, Dnajb6, Ctss, Flii, Ubn1, Top2a, Ppp2r5e, Hyls1, Slfn5, Fhl2, Ifit3, LOC100911030,
Ptgr1, Frmd6, Clec2d2l2, Plek, Sfpq, Ltbp1, Mrps2, Itsn2, Lgsn, Gsta4, Gstm7, Fads3, Ier2, Bkgd, Sds, Cavin3, Chchd6, Cd53, Isg15, Pik3r1, Fxyd5, Glyctk, Palmd, Adgrg2, Fhl1,
Inmt, Tspyl4, Mki67, Creld2, Cltb, Pkib, Slco1a6, Dusp6, Ptn, Cyrib, Mrpl50, Pdha1, Zmym4, Gldc, Ephx1, Prtg, Chsy1, Ccr5, Zdhhc2, Acad9, Pnisr, Hlcs, Igsf6, Kifc3, Lilra5,
Plin3, Pycard, LOC102554026, Axl, Il18, Acacb, Son, Rgs10, Adgrv1, C20h6orf136, Olfml1, Nrg1, Bfar, Rac2, Stac3, Ap1s2, Abcg1, Prlr, Mamdc2, Ssx2ip, H2-q7-ps1, Sri, Cimap1b, LOC100910973, Ldlrad4,
Plxnc1, Clec4f

Set: 14d TCP
